Gene set: CPC006 HCC515 24H-thioridazine hydrochloride-10.0
Species: Homo sapiens
Database: Enrichr library LINCS L1000 Chem Pert
Set type: genes differentially expressed after treatment with a drug or compound
Resource: https://clue.io/

Up-regulated or higher (12):
- CIZ1 (CDKN1A interacting zinc finger protein 1)
- LIMK2 (LIM domain kinase 2)
- AK2 (adenylate kinase 2)
- BATF (basic leucine zipper ATF-like transcription factor)
- NOTCH1 (notch receptor 1)
- CHRDL1 (chordin like 1)
- GNB5 (G protein subunit beta 5)
- DOCK6 (dedicator of cytokinesis 6)
- CLTA (clathrin light chain A)
- OAZ2 (ornithine decarboxylase antizyme 2)
- CLCNKB (chloride voltage-gated channel Kb)
- PRLH (prolactin releasing hormone)

Down-regulated or lower (9):
AKT1 BCLAF1 BTD CDKN2D ERG HTR3A IARS2 NPR2 STAT5B
